# CPC012 MCF7 6H-BRD-K27170250-10.0

Organism: Homo sapiens
Source: Enrichr library LINCS L1000 Chem Pert
Set type: genes differentially expressed after treatment with a drug or compound
Resource: https://clue.io/

Up-regulated or higher (8):
- ABCC3 (ATP binding cassette subfamily C member 3)
- ADPRH (ADP-ribosylarginine hydrolase)
- BBS4 (Bardet-Biedl syndrome 4)
- CCNH (cyclin H)
- CIZ1 (CDKN1A interacting zinc finger protein 1)
- CLTA (clathrin light chain A)
- PLEKHH3 (pleckstrin homology, MyTH4 and FERM domain containing H3)
- RETSAT (retinol saturase)

Down-regulated or lower (15):
AFF1, FASTKD1, KLHL21, PKLR, PPP2R5D, REEP4, SOX11, ZNF492, ZNF783, ZNF79, ZNHIT2, ZNHIT3, ZNHIT6, ZSCAN12, ZYX
